Organism: Homo sapiens
Source: Harmonizome dataset LINCS L1000 CMAP Signatures of Differentially Expressed Genes for Small Molecules
Set type: small molecule perturbation
Association: gene-small molecule associations by differential expression of gene following small molecule perturbation
Measurement: gene expression by L1000 assay

Increased expression (61):
- ADAMTS1 (ADAM metallopeptidase with thrombospondin type 1 motif 1)
- ADGRG6 (adhesion G protein-coupled receptor G6)
- ADIRF (adipogenesis regulatory factor)
- AKT3 (AKT serine/threonine kinase 3)
- ALDOB (aldolase, fructose-bisphosphate B)
- AMIGO2 (adhesion molecule with Ig like domain 2)
- AMOTL2 (angiomotin like 2)
- APOD (apolipoprotein D)
- CCL18 (C-C motif chemokine ligand 18)
- CCN2 (cellular communication network factor 2)
- CCND1 (cyclin D1)
- CD9 (CD9 molecule)
- CLDN10 (claudin 10)
- CSGALNACT1 (chondroitin sulfate N-acetylgalactosaminyltransferase 1)
- CTSB (cathepsin B)
- CTSK (cathepsin K)
- CYP1B1 (cytochrome P450 family 1 subfamily B member 1)
- DKK1 (dickkopf Wnt signaling pathway inhibitor 1)
- DRC9 (dynein regulatory complex subunit 9)
- DUSP4 (dual specificity phosphatase 4)
- FZD6 (frizzled class receptor 6)
- GABRP (gamma-aminobutyric acid type A receptor subunit pi)
- GPR137B (G protein-coupled receptor 137B)
- GREM1 (gremlin 1, DAN family BMP antagonist)
- GSN (gelsolin)
- HLA-B (major histocompatibility complex, class I, B)
- IGF2BP2 (insulin like growth factor 2 mRNA binding protein 2)
- IL1B (interleukin 1 beta)
- IRS2 (insulin receptor substrate 2)
- JAG1 (jagged canonical Notch ligand 1)
- KLF2 (KLF transcription factor 2)
- KLK11 (kallikrein related peptidase 11)
- LAMA3 (laminin subunit alpha 3)
- LTBP2 (latent transforming growth factor beta binding protein 2)
- METRN (meteorin, glial cell differentiation regulator)
- MME (membrane metalloendopeptidase)
- NAGK (N-acetylglucosamine kinase)
- NAP1L1 (nucleosome assembly protein 1 like 1)
- NPC1 (NPC intracellular cholesterol transporter 1)
- NPDC1 (neural proliferation, differentiation and control 1)
- NT5E (5'-nucleotidase ecto)
- P4HTM (prolyl 4-hydroxylase, transmembrane)
- PERP (p53 apoptosis effector related to PMP22)
- POLD4 (DNA polymerase delta 4, accessory subunit)
- PTGDS (prostaglandin D2 synthase)
- PXDC1 (PX domain containing 1)
- QPCT (glutaminyl-peptide cyclotransferase)
- RAB40B (RAB40B, member RAS oncogene family)
- RPS6KA2 (ribosomal protein S6 kinase A2)
- SERPINB9 (serpin family B member 9)
- SGK1 (serum/glucocorticoid regulated kinase 1)
- SLC1A4 (solute carrier family 1 member 4)
- SOX4 (SRY-box transcription factor 4)
- SPOCK1 (SPARC (osteonectin), cwcv and kazal like domains proteoglycan 1)
- SULF1 (sulfatase 1)
- TFPI2 (tissue factor pathway inhibitor 2)
- TPM1 (tropomyosin 1)
- TPM2 (tropomyosin 2)
- TUBB6 (tubulin beta 6 class V)
- UPK1B (uroplakin 1B)
- WDTC1 (WD and tetratricopeptide repeats 1)

Decreased expression (32):
QPRT, CEACAM6, SELENBP1, DHCR24, RGS2, SLC25A13, RPA3, CXCL14, C1QA, DCLK1, LAPTM4B, GLUL, SCD, MSMO1, SLC16A1, SLC39A8, MLLT11, BEX1, RTN2, HMGCS1, SERPINA1, S100A14, RBP1, PLAC8, ACAT2,
SAMSN1, INSIG1, DHCR7, SNAP25, DDIT4, PTP4A3, TIMP3

Set: BRD-A79768653_sirolimus_HME1_24_h_0.04_um
